BRD-K07023879_-666_A375_6.0_h_10.0_um
Homo sapiens, Harmonizome dataset LINCS L1000 CMAP Signatures of Differentially Expressed Genes for Small Molecules

Set type: small molecule perturbation
Association: gene-small molecule associations by differential expression of gene following small molecule perturbation
Measurement: gene expression by L1000 assay

Increased expression (111):
- AARS1 (alanyl-tRNA synthetase 1)
- ADM (adrenomedullin)
- ADPRM (ADP-ribose/CDP-alcohol diphosphatase, manganese dependent)
- APOLD1 (apolipoprotein L domain containing 1)
- AREG (amphiregulin)
- ARHGEF2 (Rho/Rac guanine nucleotide exchange factor 2)
- ASNS (asparagine synthetase (glutamine-hydrolyzing))
- ATF3 (activating transcription factor 3)
- ATF4 (activating transcription factor 4)
- BCL3 (BCL3 transcription coactivator)
- BHLHE40 (basic helix-loop-helix family member e40)
- BTG1 (BTG anti-proliferation factor 1)
- BTG2 (BTG anti-proliferation factor 2)
- C3orf52 (chromosome 3 open reading frame 52)
- CADM1 (cell adhesion molecule 1)
- CARS1 (cysteinyl-tRNA synthetase 1)
- CCN1 (cellular communication network factor 1)
- CD55 (CD55 molecule (Cromer blood group))
- CEBPB (CCAAT enhancer binding protein beta)
- CEBPG (CCAAT enhancer binding protein gamma)
- CEMIP (cell migration inducing hyaluronidase 1)
- CEMIP2 (cell migration inducing hyaluronidase 2)
- CHI3L1 (chitinase 3 like 1)
- CHIC2 (cysteine rich hydrophobic domain 2)
- CLMN (calmin)
- CTH (cystathionine gamma-lyase)
- CXCL2 (C-X-C motif chemokine ligand 2)
- CXCL3 (C-X-C motif chemokine ligand 3)
- CXCL8 (C-X-C motif chemokine ligand 8)
- DDIT3 (DNA damage inducible transcript 3)
- DDIT4 (DNA damage inducible transcript 4)
- DHRS2 (dehydrogenase/reductase 2)
- DNAJB9 (DnaJ heat shock protein family (Hsp40) member B9)
- DNMBP (dynamin binding protein)
- DUSP1 (dual specificity phosphatase 1)
- EGR1 (early growth response 1)
- EGR3 (early growth response 3)
- ETS1 (ETS proto-oncogene 1, transcription factor)
- FCMR (Fc mu receptor)
- FHL2 (four and a half LIM domains 2)
- FOS (Fos proto-oncogene, AP-1 transcription factor subunit)
- FOSB (FosB proto-oncogene, AP-1 transcription factor subunit)
- GADD45A (growth arrest and DNA damage inducible alpha)
- GADD45B (growth arrest and DNA damage inducible beta)
- GPRC5A (G protein-coupled receptor class C group 5 member A)
- H1-2 (H1.2 linker histone, cluster member)
- H2AC6 (H2A clustered histone 6)
- H2BC5 (H2B clustered histone 5)
- H4C8 (H4 clustered histone 8)
- HK2 (hexokinase 2)
- HMOX1 (heme oxygenase 1)
- IARS1 (isoleucyl-tRNA synthetase 1)
- IER2 (immediate early response 2)
- IER3 (immediate early response 3)
- IFRD1 (interferon related developmental regulator 1)
- IGFBP3 (insulin like growth factor binding protein 3)
- IL6 (interleukin 6)
- IRF1 (interferon regulatory factor 1)
- IRF9 (interferon regulatory factor 9)
- ISG20 (interferon stimulated exonuclease gene 20)
- JUND (JunD proto-oncogene, AP-1 transcription factor subunit)
- KLF4 (KLF transcription factor 4)
- KLF6 (KLF transcription factor 6)
- KLF9 (KLF transcription factor 9)
- LMO4 (LIM domain only 4)
- MAFF (MAF bZIP transcription factor F)
- MARS1 (methionyl-tRNA synthetase 1)
- MCL1 (MCL1 apoptosis regulator, BCL2 family member)
- MOCOS (molybdenum cofactor sulfurase)
- MYC (MYC proto-oncogene, bHLH transcription factor)
- NFIL3 (nuclear factor, interleukin 3 regulated)
- NR4A2 (nuclear receptor subfamily 4 group A member 2)
- NR4A3 (nuclear receptor subfamily 4 group A member 3)
- NTRK2 (neurotrophic receptor tyrosine kinase 2)
- NUPR1 (nuclear protein 1, transcriptional regulator)
- PCK2 (phosphoenolpyruvate carboxykinase 2, mitochondrial)
- PER2 (period circadian regulator 2)
- PLPP3 (phospholipid phosphatase 3)
- PMAIP1 (phorbol-12-myristate-13-acetate-induced protein 1)
- PPP1R15A (protein phosphatase 1 regulatory subunit 15A)
- PTGS2 (prostaglandin-endoperoxide synthase 2)
- RCAN1 (regulator of calcineurin 1)
- RELB (RELB proto-oncogene, NF-kB subunit)
- RGS2 (regulator of G protein signaling 2)
- RHOB (ras homolog family member B)
- RIOK3 (RIO kinase 3)
- S100P (S100 calcium binding protein P)
- SARS1 (seryl-tRNA synthetase 1)
- SIK1 (salt inducible kinase 1)
- SLC16A6 (solute carrier family 16 member 6)
- SLC19A2 (solute carrier family 19 member 2)
- SLC1A4 (solute carrier family 1 member 4)
- SLC2A3 (solute carrier family 2 member 3)
- SLC7A11 (solute carrier family 7 member 11)
- SNAI2 (snail family transcriptional repressor 2)
- SNHG32 (small nucleolar RNA host gene 32)
- STC2 (stanniocalcin 2)
- TCIM (transcriptional and immune response regulator)
- TFF3 (trefoil factor 3)
- TGIF1 (TGFB induced factor homeobox 1)
- TIPARP (TCDD inducible poly(ADP-ribose) polymerase)
- TNFAIP3 (TNF alpha induced protein 3)
- TSC22D1 (TSC22 domain family member 1)
- TSC22D3 (TSC22 domain family member 3)
- TXNIP (thioredoxin interacting protein)
- VEGFA (vascular endothelial growth factor A)
- WARS1 (tryptophanyl-tRNA synthetase 1)
- XBP1 (X-box binding protein 1)
- YARS1 (tyrosyl-tRNA synthetase 1)
- ZFP36L2 (ZFP36 like 2 zinc finger CCCH-type)
- ZNF331 (zinc finger protein 331)

Decreased expression (63):
ABCC4, ALOX5, ANKRD10, ARL6IP1, AURKA, B3GNT1, CALM1, CAPN2, CCNA2, CCNF, CCNG1, CD24, COL4A1, COL4A2, CRYZ, CTDSPL, CX3CR1, DCK, DEFB1, DLGAP5, DPYSL2, FNBP1, FSTL1, GAS2L1, GNA11,
GNPTAB, GPD1L, GSTP1, HMGA2, HS3ST1, ICMT, KCNMA1, KCNS3, KCTD12, KIF14, KIF18B, KIF20A, LBR, MAFB, MKI67, MLLT11, MNDA, MXRA7, NDRG3, NSG1, PECAM1, PON2, PRKAR2B, PRKCA, PSPH,
RASSF2, RBP1, RPA1, S100A10, SPARC, SYNM, TFPI2, TM9SF2, TNFSF10, TOP2A, TUBB, UBE2C, VCAN
